Organism: Homo sapiens
Source: Harmonizome dataset Carcinogenome Chemical Perturbation Carcinogenicity Signatures
Set type: small molecule perturbation
Association: gene-small molecule perturbation associations by differential expression of gene following small molecule perturbation
Measurement: gene expression by L1000 assay

Increased expression (292):
HMOX1, NUCB2, TXNRD1, ABHD4, DNAJB2, GLRX, UGDH, LRP10, ABHD6, SQSTM1, CNRIP1, MUC1, MLLT11, AGO4, FOXO4, RAP1GAP, CAPN1, PTGS2, SMIM40, TRIM16, RELB, MINDY1, BCL2L13, SYNE2, OXSR1,
WFS1, ADAM10, EPHX1, EAPP, BLVRB, CERK, POLD4, HERPUD1, GABARAPL1, KLHL36, GFPT1, HSPB1, LIN7A, HERC6, RAB9A, DHRS7, VGLL4, KCNK1, UCHL1, ATP1B1, HBA1, PKIG, TMEM134, HBB, PPP2R5B,
SLC35B1, CTSL, IRAK4, SERPINB7, WASHC3, ALDH3A1, TMEM59, MSRB1, COQ10B, MYL5, KRCC1, SLC50A1, TSKU, LLGL2, APOBEC3F, ABCB6, PIR, KEAP1, ZNF750, CRAT, FOSL2, RNF103, ABCC5, TMEM106B, WBP1L,
TM7SF2, CES1, ARID4B, DNAJB9, SMPDL3A, SLC7A11, HS1BP3, ALDH2, CIRSR, LGMN, CYP2W1, CCDC90B, BATF, RAB4B, LOC114841035, WIF1, P4HA2, CCDC92, MPPE1, PIK3IP1, KDM4A, RNF122, NQO1, SERTAD3, APH1B,
GATA3, MYH9, BAZ2B, OCEL1, EPHX3, TPD52L1, SLC9A8, B4GALT4, CPT1A, KLHL24, YPEL5, GLTP, CKMT1A, MSRA, EEIG1, SPTSSA, GSTZ1, AVEN, CYP4F11, CDK19, ANXA9, PCDHB16, CTBS, RRAGC, SLC35A1,
PLEKHB1, GPX2, CLSTN3, IGF2R, MMAB, POF1B, TAGLN, IRF6, TOM1, WIPI1, ANO10, EBI3, SPATA2L, KDM6A, AKTIP, IGHMBP2, LPAR4, NPC1, TFE3, VPS9D1, DECR1, EFNA1, MMP24OS, MAGED2, ACBD3,
CLDN7, SULT1A2, SPAG7, DAPP1, PSG5, ELOVL1, ORAI3, ADH7, DDR1, NDEL1, SMAP1, TZMP1, FADS2, PHF21A, SLC67A1, LOC128125814, CXCR4, SIL1, CCPG1, AHNAK, STX5, OSBPL2, ZNF14, PHKB, PRSS8,
PCBD1, TSPYL2, JMJD7, PSEN1, PLCD1, AKAP13, PRAF2, N4BP3, B3GALT4, WDTC1, VSIG2, RASSF2, GCLM, CALCOCO1, NMRK1, TCEA2, NRIP2, KLHDC2, GOLGB1, TALDO1, MYBPC3, CEBPD, SP3, ALDH1A1, FGF9,
MX2, RNF113A, IBTK, TSPAN15, INPPL1, YIPF6, PEX13, CLDN4, AKR1C3, GNL1, MAPK3, MAPK6, OSGIN1, TRAFD1, LCE2B, CHMP1B, AGR2, VPS35L, GGPS1, SLC27A3, EIF2AK3, ELMO3, MAFB, NPPA, NFE2L1,
ZNF467, KIAA0232, DENND2D, PCCA, FAM8A1, DNM3, LMBRD1, TRIM62, SECTM1, DPP3, PRR15L, MB, GADD45B, DNAJC3, NINJ1, CLUL1, SLC1A4, SMIM29, RABAC1, KRT33A, CYB5R1, HYOU1, TP53I3, TCHH, SLC2A1,
PBXIP1, IPPK, RNF170, WHR1, TRIM38, ZBTB22, DXO, EHD1, KIAA0513, TNFSF10, MEF2D, CDPF1, LYRM9, RIPOR2, GPC1, BEST1, STBD1, DCTN2, IL32, HDAC11, MAGT1, APOD, RABGEF1, RAB8B, KRT9,
BCAS4, RWDD2A, ZSCAN16, STK10, ATF3, GCLC, CARS1, NRBF2, RHOQ, PPCS, KRT31, OSTF1, CNNM4, PHF13, BNIP3L, SUCO, CLCN3

Decreased expression (325):
CDC45, DCK, NCAPH, POLE2, MCM3, CDK1, NUP85, ZDHHC6, HAT1, NUP93, MCMBP, CDC6, HSPA8, KIF15, AURKB, PARP2, CTNNAL1, OAT, DNA2, CDC7, MSH2, CDK4, UBE2C, POLR1G, CDCA4,
KIF14, CHAF1A, DSCC1, NCAPD2, PFAS, FEN1, MCM10, PSRC1, PLK1, EBNA1BP2, VDAC1, PPRC1, NEIL3, BCCIP, CENPA, STMN1, TRIP13, FOXM1, RFC3, CDCA8, ASF1B, BIRC5, GINS2, MCM6, LSM6,
MRTO4, KIF11, CDCA3, EXO1, BRCA1, GMNN, RPP30, ERCC6L, CD320, HJURP, MCM7, ATAD2, CEP55, RAD51AP1, NOC3L, HMG20B, SPC25, TIPIN, NOLC1, PARP1, KIF18A, MYBL2, CDT1, PYDC1, KIF20A,
PDCD11, ACOD1, AURKA, SPDL1, AUNIP, MMS19, GINS3, KIF4A, CCNF, PSIP1, MCM5, POLD1, NUP107, ITGB3BP, WDHD1, BRIX1, CDC25B, DNMT1, TROAP, MKI67, FANCI, MCM4, DBF4, SKA1, CHAF1B,
NCAPD3, RFC2, NUP155, UBR7, TWNK, DKC1, CDC25A, NAT10, DDB2, PSMG1, RPIA, CCNB2, SUV39H1, MTHFD1, HNRNPM, RFWD3, WDR76, CWF19L1, HOXA5, COL4A1, NOL9, TSEN2, BYSL, PWP2, KIF18B,
RPA3, UTP6, SRMS, NHLRC2, KIFBP, CSTF2, MIS18A, TUBB6, NSMCE4A, CCNA2, GRWD1, KIF23, HAUS7, FBXO5, PUS1, PIMREG, PA2G4, DNTTIP2, PRPF31, CHEK1, USP1, NUSAP1, WDR3, CCNB1, EXOSC5,
RECQL4, TACC3, DDX11, NEK2, SHQ1, TEDC2, WDR77, DLGAP5, TOP2A, EXOSC9, CDC20, THAP11, SLC35F2, FIRRM, PTPN3, OIP5, COL4A2, ABCE1, MTRR, ADGRA3, BUB3, NUP205, XPO6, ZNF143, TCOF1,
DDX39A, SRSF2, RRS1, XRCC6, OSGEPL1, DTL, DSN1, PCMT1, C1QBP, DONSON, TAF5, PRPF4, TCERG1, TMEM109, DNAJC9, WBP11, BLM, TRIM28, POLE3, IMPDH2, GGCT, PUF60, NUP62, CCDC86, MAD2L1,
NPM3, URB2, PABPC4, PHF10, BORA, CS, NLE1, CKLF-CMTM1, PSMC3IP, EZH2, STAC, TUBG1, TIMCC, SMYD5, CCP110, TDP1, PPP2R3C, ASPM, TEX30, TUBGCP4, NOC2L, GEMIN4, KPNA2, NOP16, PCNA,
PRPF8, FOS, RUVBL1, PBK, ENOX1, SLC17A9, PUM3, MRM2, POLA2, PDSS1, EIF2B1, POLE, KNTC1, DDX50, NUDT1, ZNF22, SMC3, MSH6, DDX46, EXOSC10, SLF2, NOL11, SLBP, HLTF, PLK4,
RFC4, UBE2E3, AP3M2, HDAC2, FHL2, TOMM40, PTTG1, THOP1, CENPM, POLR1D, GPSM2, POLR2K, SHCBP1, PNN, RBL1, PRPF38B, GART, CENPQ, PSME3, ORC6, ARHGAP11A, CMC2, FERRY3, PMS1, SNRNP40,
NASP, POP5, OSBPL3, ARMC1, RPL39L, ILF2, DHX30, EIF3D, HGH1, HSP90AB1, DCLRE1A, AGPAT5, CXCL1, AK8, USP22, GINS4, GLOD4, CCT8, ZNF232, GINS1, DNAAF5, CENPN, UTP20, MYC, ZBED2,
NETO2, HNRNPAB, ICE1, CENPI, UNG, SMC4, ENY2, MAK16, OBI1, UXT, MRPL3, KDM1A, SLC25A32, HIRIP3, SCRIB, ENTR1, DHFR, IMPDH1, SNRPA, RACGAP1, HAUS6, COLGALT1, UBA2, SF3A2, ACYP1

Gene list: CRCGN017_MCF10A.TP53.M_24H:J04
4-nitro-o-phenylenediamine 99.8 um perturbation at 24 h in MCF10A.TP53.M (Carcinogenome)
